Organism: Homo sapiens
Source: Harmonizome dataset LINCS L1000 CMAP Chemical Perturbation Consensus Signatures
Set type: small molecule perturbation
Association: gene-small molecule associations by differential expression of gene following small molecule perturbation
Measurement: gene expression by L1000 assay

Increased expression (190):
ATP6V0B LCE2B IL37 LSM6 KPLCE RPS27L NUP93 AKT1 IL36G LGALS3BP IL36RN KLK7 SERPINA1 NOD2 PCSK6 ABCA12 TIMM23 LSM5 H3-3B SEC24C CDSN TSHZ2 ACAA2 DYNC1LI1 HAL
FTO NGRN EBNA1BP2 CHMP6 PANK2 ANXA9 UBFD1 HPSE2 TLR2 BICD2 KLK6 TREX2 CNTNAP2 TPM3 PPEF1 SERPINA5 NAAA CD226 LRRC20 RALGPS2 SNRPB2 PNPO ZNF217 HNRNPAB CLIC5
DDC DSC1 HTR3A PMCH SGPL1 NOLC1 GDAP1 PTTG1IP PEG10 DMAC2L TAF4B RNASEH1 TM4SF1 IER3IP1 PCBD1 GAB2 KLHL28 LILRA1 USP4 OAS3 ALOXE3 GLB1 ITGB8 SCNN1A OASL
ASCC3 NCALD AZGP1 TNNI1 NECTIN1 DSC2 CDKN1A TCHH FKTN DSG1 TNNI2 DHCR24 GAREM1 ATXN3 FCRL2 PGRMC1 FBXO22 SECISBP2 CFH DOK5 KLK8 NEFM P2RX3 TJP2 GRPR
LY6G6C PCNA FLRT3 SGCE ELOVL2 WWP1 KCNK15 PMVK PKIA KRT2 MCL1 MBD1 SCN3B HIGD1A CRYBG1 AVL9 EPO TXNL4A SLC35F6 SLCO3A1 OR10H1 GAS7 FAM174B LYPD1 SNX29P2
PNMA2 RPS6KA3 ANOS1 TM2D3 GK3 CPSF6 SYNPO2L CFB WIF1 PTGER4 MYBPC1 SIGMAR1 EMC2 TP53TG1 AADAC HYAL1 SLC68A1 STON1 UBE2N WSB2 LACTB2 GREB1 RNF39 PSMA5 SCN5A
ATP5PB HSD17B8 CDK5R2 DCLRE1C SEMA3C EIF4G2 PLXNC1 RORB ATG3 NAT1 CEPT1 SLC35H1 CHRNB4 DKK2 H2AZ2 AVPI1 FKBP1B LIMS3 MYL2 OAZ1 ITPA SV2C NOAZFP SLC15A1 PPP2R2B
BCCIP DNASE1L2 FGF13 SNRPG YIPF4 PPP2CA IQSEC3 TBXAS1 PREP DEFB4A EMID1 SEM1 SNAP25 IGF1 INKA2

Decreased expression (221):
NINL, APBA2, ST13, EIF2D, SLC26A10P, PPFIA4, DEXI, USP24, CERK, HTR6, POLE, LMOD1, MLLT3, TSPOAP1, CTSB, PDE8B, PKD1, USP21, EMC1, DHPS, LOC155060, NCAM1, SRRM1, CSGALNACT1, FAM120C,
RSPH14, TMEM158, MNX1, NPRL3, CDK8, SLC6A8, ADM, BARX1, PHB2, RAB23, CROCCP2, DESI1, CDCP1, MAGEA8, IL33, MYLK, CD2, PAX9, HIP1R, POM121L9P, CEBPD, TOP3B, DPM3, DYNC1I1, PLOD2,
TXN2, LTF, SALL1, RIBC2, SFI1, KDM5B, EGLN1, ATXN10, DENND4B, TAF4, ALX3, ERCC3, CLDN7, PRR14, PANK4, RAB26, LDHB, LINC00339, ZNF248, AMBN, ALAS2, MAGEB2, UGGT1, ZNF280A, TPTE,
REPIN1, ZNF692, ECHDC2, TRIM17, BMP8A, CEP104, CLSTN1, CXCL3, PRUNE1, NSUN5P1, P4HA2, CXCL5, ADA, NRN1, NDRG3, SPEG, GOLGA8A, MEPE, CEP290, SLC25A36, ATP4B, PRKRIP1, SCN4A, JHY, KCNMB1,
AP3M2, PRKCSH, ACTL8, SAC3D1, INTS15, WRAP73, H1-6, PPP1R2C, B4GALT3, LUC7L, LY6G5C, EIF3L, SPATS2, TPST2, DPY19L2P2, CDC27, KEAP1, PIK3R1, HIRA, RPRM, ALDH1L1, RAB25, GPR132, CD2AP, SULF1,
ERMP1, CMPK1, GALNT14, CTNNBIP1, LIMS2, ATP4A, GNAT3, CROCCP3, APP, PITPNC1, CADM4, HDAC2, SHQ1, SPA17, MYL9, FOXE3, ANAPC2, DBF4, SYNE1, LBH, ABCG2, FUT9, NR0B1, RHCE, OGFOD2,
PMM1, UBXN6, ILF3, MORC2, TRIM58, NAXD, SLC7A5, SLC4A1, KANK1, BPI, CRTAM, ZNF74, PDK2, OAZ3, TPCN1, PHOX2A, DPP6, TLE2, RNASE2, PBX1, LRRC47, FAM117A, GGA1, BMX, CHRD,
CD8A, DMPK, DEFA4, GRHPR, PCNX4, LRRC1, FOXM1, TMEM147-AS1, GCNT2, CD3G, ALG6, EEF1AKMT3, BPGM, KRT13, DSCR4, RRAGA, NXN, ZNF276, P2RX2, LYST, SLC1A6, EIF3D, SLC25A6, EMILIN1, RAG1,
ZAP70, MCF2L, ESPL1, KDM4C, KIF4A, KCNJ16, NFE2L2, LARP6, RNF123, CCDC85B, PLPP3, GYPC, CXCL1, CPSF1, ZNF507, CNKSR1, HOXD10, KANK2, PGM5, RANBP10, EPB41L4A

Set: BRD-K86638309
